CPC006 A549 6H-bjm-ctd2-9-10.0
Homo sapiens, Enrichr library LINCS L1000 Chem Pert

Set type: genes differentially expressed after treatment with a drug or compound
Resource: https://clue.io/

Up-regulated or higher (140):
- ABLIM1 (actin binding LIM protein 1)
- ACKR4 (atypical chemokine receptor 4)
- ACTG1 (actin gamma 1)
- ADCYAP1 (adenylate cyclase activating polypeptide 1)
- ADH5 (alcohol dehydrogenase 5 (class III), chi polypeptide)
- AFF1 (ALF transcription elongation factor 1)
- AGO2 (argonaute RISC catalytic component 2)
- AK2 (adenylate kinase 2)
- AKR1B1 (aldo-keto reductase family 1 member B)
- ALDH7A1 (aldehyde dehydrogenase 7 family member A1)
- ALG8 (ALG8 alpha-1,3-glucosyltransferase)
- ALX3 (ALX homeobox 3)
- ANGPT2 (angiopoietin 2)
- AP2S1 (adaptor related protein complex 2 subunit sigma 1)
- APOE (apolipoprotein E)
- AQP1 (aquaporin 1 (Colton blood group))
- ARHGAP33 (Rho GTPase activating protein 33)
- ARHGAP35 (Rho GTPase activating protein 35)
- ARID1A (AT-rich interaction domain 1A)
- ARID5B (AT-rich interaction domain 5B)
- ARL4A (ARF like GTPase 4A)
- ARMC1 (armadillo repeat containing 1)
- ARSD (arylsulfatase D)
- ASB1 (ankyrin repeat and SOCS box containing 1)
- ASRGL1 (asparaginase and isoaspartyl peptidase 1)
- ATOSB (atos homolog B)
- ATP11A (ATPase phospholipid transporting 11A)
- ATP1A1 (ATPase Na+/K+ transporting subunit alpha 1)
- ATP2B1 (ATPase plasma membrane Ca2+ transporting 1)
- ATP2B3 (ATPase plasma membrane Ca2+ transporting 3)
- ATP2C1 (ATPase secretory pathway Ca2+ transporting 1)
- ATP5F1D (ATP synthase F1 subunit delta)
- ATP5PO (ATP synthase peripheral stalk subunit OSCP)
- ATXN10 (ataxin 10)
- AURKA (aurora kinase A)
- B4GALT4 (beta-1,4-galactosyltransferase 4)
- BAHCC1 (BAH domain and coiled-coil containing 1)
- BCLAF1 (BCL2 associated transcription factor 1)
- BCR (BCR activator of RhoGEF and GTPase)
- C11orf71 (chromosome 11 open reading frame 71)
- C1orf115 (chromosome 1 open reading frame 115)
- C1QA (complement C1q A chain)
- C5 (complement C5)
- CA4 (carbonic anhydrase 4)
- CACNG4 (calcium voltage-gated channel auxiliary subunit gamma 4)
- CACNG5 (calcium voltage-gated channel auxiliary subunit gamma 5)
- CCDC177 (coiled-coil domain containing 177)
- CCDC59 (coiled-coil domain containing 59)
- CCL25 (C-C motif chemokine ligand 25)
- CCR1 (C-C motif chemokine receptor 1)
- CCR9 (C-C motif chemokine receptor 9)
- CD33 (CD33 molecule)
- CD44 (CD44 molecule (IN blood group))
- CD80 (CD80 molecule)
- CDH3 (cadherin 3)
- CDK18 (cyclin dependent kinase 18)
- CEP83 (centrosomal protein 83)
- CHD8 (chromodomain helicase DNA binding protein 8)
- CHRNA3 (cholinergic receptor nicotinic alpha 3 subunit)
- CLDN7 (claudin 7)
- CNOT4 (CCR4-NOT transcription complex subunit 4)
- CNPPD1 (cyclin Pas1/PHO80 domain containing 1)
- CNTN1 (contactin 1)
- CREB3L1 (cAMP responsive element binding protein 3 like 1)
- CUL4B (cullin 4B)
- CUL5 (cullin 5)
- CYP51A1 (cytochrome P450 family 51 subfamily A member 1)
- DBP (D-box binding PAR bZIP transcription factor)
- DDB2 (damage specific DNA binding protein 2)
- DDIT4 (DNA damage inducible transcript 4)
- DGCR6L (DiGeorge syndrome critical region gene 6 like)
- DICER1 (dicer 1, ribonuclease III)
- DLEC1 (DLEC1 cilia and flagella associated protein)
- DR1 (down-regulator of transcription 1)
- DUSP5 (dual specificity phosphatase 5)
- ELAVL2 (ELAV like RNA binding protein 2)
- EMG1 (EMG1 N1-specific pseudouridine methyltransferase)
- EN1 (engrailed homeobox 1)
- ENC1 (ectodermal-neural cortex 1)
- EZH2 (enhancer of zeste 2 polycomb repressive complex 2 subunit)
- FAIM (Fas apoptotic inhibitory molecule)
- FAM149B1 (family with sequence similarity 149 member B1)
- FAM163A (family with sequence similarity 163 member A)
- FBXL12 (F-box and leucine rich repeat protein 12)
- FOXI1 (forkhead box I1)
- FZD3 (frizzled class receptor 3)
- FZD4 (frizzled class receptor 4)
- GINS3 (GINS complex subunit 3)
- GLP2R (glucagon like peptide 2 receptor)
- GNL3L (G protein nucleolar 3 like)
- GOLGA1 (golgin A1)
- GPR22 (G protein-coupled receptor 22)
- GRTP1 (growth hormone regulated TBC protein 1)
- GZMA (granzyme A)
- HACD3 (3-hydroxyacyl-CoA dehydratase 3)
- HACL2 (2-hydroxyacyl-CoA lyase 2)
- HADH (hydroxyacyl-CoA dehydrogenase)
- HEMK1 (HemK methyltransferase 1, mitochondrial release factors N(5)-glutamine)
- HIGD2A (HIG1 hypoxia inducible domain family member 2A)
- HMGA2 (high mobility group AT-hook 2)
- HNF4G (hepatocyte nuclear factor 4 gamma)
- HYMAI (hydatidiform mole associated and imprinted)
- IL6ST (interleukin 6 cytokine family signal transducer)
- IRS4 (insulin receptor substrate 4)
- ITFG2 (integrin alpha FG-GAP repeat containing 2)
- ITGB4 (integrin subunit beta 4)
- JPT2 (Jupiter microtubule associated homolog 2)
- KIF18B (kinesin family member 18B)
- LOXL2 (lysyl oxidase like 2)
- LSM14A (LSM14A mRNA processing body assembly factor)
- MNAT1 (MNAT1 component of CDK activating kinase)
- MPC2 (mitochondrial pyruvate carrier 2)
- NABP1 (nucleic acid binding protein 1)
- NOP14-AS1 (NOP14 antisense RNA 1)
- NOS3 (nitric oxide synthase 3)
- NPRL3 (NPR3 like, GATOR1 complex subunit)
- PGRMC1 (progesterone receptor membrane component 1)
- PHKB (phosphorylase kinase regulatory subunit beta)
- PKP3 (plakophilin 3)
- PRCP (prolylcarboxypeptidase)
- RAP1GAP (RAP1 GTPase activating protein)
- SH3BP5 (SH3 domain binding protein 5)
- SHTN1 (shootin 1)
- SLC14A2 (solute carrier family 14 member 2)
- SLC5A6 (solute carrier family 5 member 6)
- SOS2 (SOS Ras/Rho guanine nucleotide exchange factor 2)
- STXBP1 (syntaxin binding protein 1)
- SYK (spleen associated tyrosine kinase)
- TAF4 (TATA-box binding protein associated factor 4)
- TAX1BP1 (Tax1 binding protein 1)
- TBC1D1 (TBC1 domain family member 1)
- TCERG1 (transcription elongation regulator 1)
- TRIM13 (tripartite motif containing 13)
- TRPM3 (transient receptor potential cation channel subfamily M member 3)
- UBE2C (ubiquitin conjugating enzyme E2 C)
- UBQLN2 (ubiquilin 2)
- UTP14A (UTP14A small subunit processome component)
- WASHC3 (WASH complex subunit 3)
- XBP1 (X-box binding protein 1)
- ZWINT (ZW10 interacting kinetochore protein)

Down-regulated or lower (133):
ACAA1 ACTB AGXT AJAP1 ALDOA ANGEL2 ANKRD27 APAF1 APOC4 APOOL APPBP2 APRT ARAP3 ARHGDIB ARHGEF40 ARMC8 ARMH3 ARTN ASB1 ATM ATP2B1 ATP5MJ ATXN7L1 B3GALT1 BABAM2
BBIP1 BNC2 BTN3A1 C2CD2 CACNB1 CAPNS1 CASP10 CBX8 CCL22 CD27 CD47 CD68 CD84 CD86 CDC16 CDH18 CDKL5 CES3 CLEC1B CLEC7A CLPP CLPX COL4A6 COL5A1 CROCCP3
CUL9 CYB561 DAXX DECR2 DEGS1 DHRS2 DUSP3 EED EIF2B3 EIF5A ELMO1 ENOPH1 FBXW4P1 FCAR FCER2 FERMT2 FRAT2 FUBP1 GABRR2 GFI1B GK GMPR2 GNA14 GPATCH3 GPRASP3
GRIN1 GRK3 GTF2A1 GUCA2B GYG2 H2AC8 H2AZ2 HGF HNRNPH2 HROB IDH2 IFT122 IPO7 ITGB5 KCNK5 KIAA0319L KIAA0509 KPNA6 KRAS LMX1B LYRM1 MAP3K12 MFNG MYL9 MYO10
NALF2 NENF NGRN NPHS2 NRAS NREP OSGIN1 OXCT1 PLEKHH3 PLXNA1 PPP1R15A PPP1R7 PPWD1 PRKCI PRLH PSME2 RETREG2 RPN1 STAT3 STAT5B TFDP1 TLE1 TSR3 WASF3 ZNF783
ZNF787 ZNF79 ZNHIT2 ZNHIT3 ZNHIT6 ZSCAN12 ZSCAN16 ZYX
